Organism: Homo sapiens
Source: Enrichr library LINCS L1000 Chem Pert
Set type: genes differentially expressed after treatment with a drug or compound
Resource: https://clue.io/

Up-regulated or higher (91):
- AKAP13 (A-kinase anchoring protein 13)
- AMIGO2 (adhesion molecule with Ig like domain 2)
- ATP9A (ATPase phospholipid transporting 9A)
- BTG2 (BTG anti-proliferation factor 2)
- CAMK2N1 (calcium/calmodulin dependent protein kinase II inhibitor 1)
- CD44 (CD44 molecule (IN blood group))
- CD55 (CD55 molecule (Cromer blood group))
- CDKN1C (cyclin dependent kinase inhibitor 1C)
- CEACAM6 (CEA cell adhesion molecule 6)
- CEMIP (cell migration inducing hyaluronidase 1)
- CLDN4 (claudin 4)
- CRISP3 (cysteine rich secretory protein 3)
- CYTH1 (cytohesin 1)
- DEPTOR (DEP domain containing MTOR interacting protein)
- DPP4 (dipeptidyl peptidase 4)
- DPYSL3 (dihydropyrimidinase like 3)
- DSG2 (desmoglein 2)
- DUSP4 (dual specificity phosphatase 4)
- EFNA1 (ephrin A1)
- ELF3 (E74 like ETS transcription factor 3)
- F2RL1 (F2R like trypsin receptor 1)
- FN1 (fibronectin 1)
- FOXO3 (forkhead box O3)
- FST (follistatin)
- GALNT12 (polypeptide N-acetylgalactosaminyltransferase 12)
- GDF15 (growth differentiation factor 15)
- GLRX (glutaredoxin)
- GLUL (glutamate-ammonia ligase)
- GPRC5A (G protein-coupled receptor class C group 5 member A)
- GRB7 (growth factor receptor bound protein 7)
- GULP1 (GULP PTB domain containing engulfment adaptor 1)
- H2AC6 (H2A clustered histone 6)
- H2BC5 (H2B clustered histone 5)
- IFI16 (interferon gamma inducible protein 16)
- IFI27 (interferon alpha inducible protein 27)
- IFITM1 (interferon induced transmembrane protein 1)
- IFITM2 (interferon induced transmembrane protein 2)
- IFITM3 (interferon induced transmembrane protein 3)
- INHBA (inhibin subunit beta A)
- ITGBL1 (integrin subunit beta like 1)
- KRT19 (keratin 19)
- LAMC2 (laminin subunit gamma 2)
- LCN2 (lipocalin 2)
- LGALS3 (galectin 3)
- LGALS3BP (galectin 3 binding protein)
- LGALS8 (galectin 8)
- LOX (lysyl oxidase)
- LXN (latexin)
- MAFF (MAF bZIP transcription factor F)
- MAN1A1 (mannosidase alpha class 1A member 1)
- MAN2A1 (mannosidase alpha class 2A member 1)
- MBNL2 (muscleblind like splicing regulator 2)
- MLPH (melanophilin)
- MMP9 (matrix metallopeptidase 9)
- MVP (major vault protein)
- NCK2 (NCK adaptor protein 2)
- PAM (peptidylglycine alpha-amidating monooxygenase)
- PDLIM5 (PDZ and LIM domain 5)
- PDP1 (pyruvate dehydrogenase phosphatase catalytic subunit 1)
- PLCB1 (phospholipase C beta 1)
- POLR1D (RNA polymerase I and III subunit D)
- PRSS8 (serine protease 8)
- RAP1GAP (RAP1 GTPase activating protein)
- RBPMS (RNA binding protein, mRNA processing factor)
- RGS10 (regulator of G protein signaling 10)
- SAT1 (spermidine/spermine N1-acetyltransferase 1)
- SCGB2A1 (secretoglobin family 2A member 1)
- SERPINE1 (serpin family E member 1)
- SESN1 (sestrin 1)
- SLC1A1 (solute carrier family 1 member 1)
- SLC38A2 (solute carrier family 38 member 2)
- SLC67A1 (solute carrier family 67 member 1)
- SLC6A14 (solute carrier family 6 member 14)
- SLC7A7 (solute carrier family 7 member 7)
- SMAD3 (SMAD family member 3)
- SMC1A (structural maintenance of chromosomes 1A)
- SOX9 (SRY-box transcription factor 9)
- SRPX (sushi repeat containing protein X-linked)
- ST6GAL1 (ST6 beta-galactoside alpha-2,6-sialyltransferase 1)
- TFPI (tissue factor pathway inhibitor)
- TFPI2 (tissue factor pathway inhibitor 2)
- TGM2 (transglutaminase 2)
- TMC5 (transmembrane channel like 5)
- TOM1L1 (target of myb1 like 1 membrane trafficking protein)
- TRIM2 (tripartite motif containing 2)
- TSC22D1 (TSC22 domain family member 1)
- TSPAN1 (tetraspanin 1)
- TXNIP (thioredoxin interacting protein)
- XIST (X inactive specific transcript)
- ZBTB16 (zinc finger and BTB domain containing 16)
- ZFPM2 (zinc finger protein, FOG family member 2)

Down-regulated or lower (78):
- AK2 (adenylate kinase 2)
- ASF1B (anti-silencing function 1B histone chaperone)
- AURKA (aurora kinase A)
- BIRC5 (baculoviral IAP repeat containing 5)
- BST2 (bone marrow stromal cell antigen 2)
- BUB1 (BUB1 mitotic checkpoint serine/threonine kinase)
- CCNA2 (cyclin A2)
- CCNF (cyclin F)
- CDC20 (cell division cycle 20)
- CDC25A (cell division cycle 25A)
- CDCA3 (cell division cycle associated 3)
- CDCA8 (cell division cycle associated 8)
- CDK1 (cyclin dependent kinase 1)
- CDKN2C (cyclin dependent kinase inhibitor 2C)
- CDKN3 (cyclin dependent kinase inhibitor 3)
- CENPA (centromere protein A)
- CENPU (centromere protein U)
- CHEK2 (checkpoint kinase 2)
- CHN1 (chimerin 1)
- CYB5A (cytochrome b5 type A)
- CYP1B1 (cytochrome P450 family 1 subfamily B member 1)
- DCK (deoxycytidine kinase)
- DDX3Y (DEAD-box helicase 3 Y-linked)
- EBP (EBP cholestenol delta-isomerase)
- EIF1AY (eukaryotic translation initiation factor 1A Y-linked)
- EIF5A (eukaryotic translation initiation factor 5A)
- ENOPH1 (enolase-phosphatase 1)
- ESPL1 (extra spindle pole bodies like 1, separase)
- EZH2 (enhancer of zeste 2 polycomb repressive complex 2 subunit)
- FABP7 (fatty acid binding protein 7)
- FADS2 (fatty acid desaturase 2)
- FGFR3 (fibroblast growth factor receptor 3)
- FOS (Fos proto-oncogene, AP-1 transcription factor subunit)
- FOXM1 (forkhead box M1)
- GPM6B (glycoprotein M6B)
- HMGB3 (high mobility group box 3)
- HSPA1A (heat shock protein family A (Hsp70) member 1A)
- IMPA2 (inositol monophosphatase 2)
- KDM5D (lysine demethylase 5D)
- KIF18B (kinesin family member 18B)
- LBR (lamin B receptor)
- LIMCH1 (LIM and calponin homology domains 1)
- LRIG1 (leucine rich repeats and immunoglobulin like domains 1)
- MAL (mal, T cell differentiation protein (MAL blood group))
- MATN2 (matrilin 2)
- MELK (maternal embryonic leucine zipper kinase)
- MOXD1 (monooxygenase DBH like 1)
- MPC1 (mitochondrial pyruvate carrier 1)
- MYBL1 (MYB proto-oncogene like 1)
- MYBL2 (MYB proto-oncogene like 2)
- MYCBP (MYC binding protein)
- NAT1 (N-acetyltransferase 1)
- NPTX2 (neuronal pentraxin 2)
- NSD2 (nuclear receptor binding SET domain protein 2)
- PARP2 (poly(ADP-ribose) polymerase 2)
- PBK (PDZ binding kinase)
- PHGDH (phosphoglycerate dehydrogenase)
- PLK1 (polo like kinase 1)
- PPIC (peptidylprolyl isomerase C)
- PTGDS (prostaglandin D2 synthase)
- RCAN1 (regulator of calcineurin 1)
- RRM2 (ribonucleotide reductase regulatory subunit M2)
- S100A7 (S100 calcium binding protein A7)
- SLC1A4 (solute carrier family 1 member 4)
- SPINK5 (serine peptidase inhibitor Kazal type 5)
- SRM (spermidine synthase)
- STMN1 (stathmin 1)
- SUB1 (SUB1 regulator of transcription)
- SUV39H1 (SUV39H1 histone lysine methyltransferase)
- TACC3 (transforming acidic coiled-coil containing protein 3)
- TDO2 (tryptophan 2,3-dioxygenase)
- TMEM45A (transmembrane protein 45A)
- TPX2 (TPX2 microtubule nucleation factor)
- TRIP13 (thyroid hormone receptor interactor 13)
- TUBB2A (tubulin beta 2A class IIa)
- UBE2S (ubiquitin conjugating enzyme E2 S)
- WSB2 (WD repeat and SOCS box containing 2)
- ZWINT (ZW10 interacting kinetochore protein)

Gene list: LJP006 SKBR3 24H-JW-7-24-1-3.33
